Gene set: Tetracycline (hydrochloride)_NCI-H2122
Species: Homo sapiens
Database: Harmonizome dataset Tahoe Therapeutics Tahoe 100M Perturbation Atlas
Description: Tetracycline (hydrochloride) perturbation in NCI-H2122 cell line (Tahoe Therapeutics)
Set type: drug perturbation
Association: gene-drug perturbation associations by differential expression of gene following drug perturbation
Measurement: gene expression by RNA-seq

Increased expression (100):
- LAMB3 (laminin subunit beta 3)
- NDRG1 (N-myc downstream regulated 1)
- PDE4D (phosphodiesterase 4D)
- HSP90AB1 (heat shock protein 90 alpha family class B member 1)
- ELL2 (elongation factor for RNA polymerase II 2)
- FAM13A (family with sequence similarity 13 member A)
- SPTBN1 (spectrin beta, non-erythrocytic 1)
- GBE1 (1,4-alpha-glucan branching enzyme 1)
- SBF2 (SET binding factor 2)
- NALF1 (NALCN channel auxiliary factor 1)
- RPS3 (ribosomal protein S3)
- PDE10A (phosphodiesterase 10A)
- RPL12 (ribosomal protein L12)
- NIPBL (NIPBL cohesin loading factor)
- HSP90B1 (heat shock protein 90 beta family member 1)
- FNDC3B (fibronectin type III domain containing 3B)
- RPLP1 (ribosomal protein lateral stalk subunit P1)
- BZW1 (basic leucine zipper and W2 domains 1)
- ERRFI1 (ERBB receptor feedback inhibitor 1)
- CA12 (carbonic anhydrase 12)
- ASPH (aspartate beta-hydroxylase)
- IMMP2L (inner mitochondrial membrane peptidase subunit 2)
- BACE2 (beta-secretase 2)
- TOP2A (DNA topoisomerase II alpha)
- GPRC5A (G protein-coupled receptor class C group 5 member A)
- ERO1A (endoplasmic reticulum oxidoreductase 1 alpha)
- F3 (coagulation factor III, tissue factor)
- ANKRD17 (ankyrin repeat domain 17)
- VEZT (vezatin, adherens junctions transmembrane protein)
- RPS12 (ribosomal protein S12)
- RBPJ (recombination signal binding protein for immunoglobulin kappa J region)
- HMGB2 (high mobility group box 2)
- RPL27A (ribosomal protein L27a)
- PCBP2 (poly(rC) binding protein 2)
- TANC2 (tetratricopeptide repeat, ankyrin repeat and coiled-coil containing 2)
- NAV2 (neuron navigator 2)
- NGLY1 (N-glycanase 1)
- RAD51B (RAD51 paralog B)
- ARL6IP1 (ARL6 interacting reticulophagy regulator 1)
- ABLIM1 (actin binding LIM protein 1)
- NAP1L1 (nucleosome assembly protein 1 like 1)
- TPM3 (tropomyosin 3)
- GLS2 (glutaminase 2)
- ANLN (anillin, actin binding protein)
- LDHA (lactate dehydrogenase A)
- RPS8 (ribosomal protein S8)
- ESYT2 (extended synaptotagmin 2)
- ERC2 (ELKS/RAB6-interacting/CAST family member 2)
- ACTN4 (actinin alpha 4)
- BNIP3L (BCL2 interacting protein 3 like)
- NAMPT (nicotinamide phosphoribosyltransferase)
- ZFR (zinc finger RNA binding protein)
- EIF4G2 (eukaryotic translation initiation factor 4 gamma 2)
- MCTP1 (multiple C2 and transmembrane domain containing 1)
- MKI67 (marker of proliferation Ki-67)
- PLOD2 (procollagen-lysine,2-oxoglutarate 5-dioxygenase 2)
- NUCKS1 (nuclear casein kinase and cyclin dependent kinase substrate 1)
- ITGB1 (integrin subunit beta 1)
- NUP58 (nucleoporin 58)
- RYBP (RING1 and YY1 binding protein)
- HSP90AA1 (heat shock protein 90 alpha family class A member 1)
- RPL4 (ribosomal protein L4)
- SRSF11 (serine and arginine rich splicing factor 11)
- USP34 (ubiquitin specific peptidase 34)
- KMT2A (lysine methyltransferase 2A)
- MIS18BP1 (MIS18 binding protein 1)
- DTNA (dystrobrevin alpha)
- METTL15 (methyltransferase 15, mitochondrial 12S rRNA N4-cytidine)
- DNAJC5 (DnaJ heat shock protein family (Hsp40) member C5)
- RUNX1 (RUNX family transcription factor 1)
- KIAA1217 (KIAA1217)
- ZNF292 (zinc finger protein 292)
- WIPF2 (WAS/WASL interacting protein family member 2)
- TKT (transketolase)
- GARS1 (glycyl-tRNA synthetase 1)
- MCL1 (MCL1 apoptosis regulator, BCL2 family member)
- MDGA2 (MAM domain containing glycosylphosphatidylinositol anchor 2)
- MT2A (metallothionein 2A)
- RACK1 (receptor for activated C kinase 1)
- PKM (pyruvate kinase M1/2)
- MARK3 (microtubule affinity regulating kinase 3)
- PPARD (peroxisome proliferator activated receptor delta)
- PRELID2 (PRELI domain containing 2)
- SETD5 (SET domain containing 5)
- PNISR (PNN interacting serine and arginine rich protein)
- RPL10A (ribosomal protein L10a)
- GOLGA4 (golgin A4)
- GNAI3 (G protein subunit alpha i3)
- ATP11A (ATPase phospholipid transporting 11A)
- RB1CC1 (RB1 inducible coiled-coil 1)
- EGLN3 (egl-9 family hypoxia inducible factor 3)
- RPL17-C18orf32 (RPL17-C18orf32 readthrough)
- GSK3B (glycogen synthase kinase 3 beta)
- RPS13 (ribosomal protein S13)
- CEMIP2 (cell migration inducing hyaluronidase 2)
- MMAB (metabolism of cobalamin associated B)
- HSPD1 (heat shock protein family D (Hsp60) member 1)
- TRA2A (transformer 2 alpha homolog)
- SGIP1 (SH3GL interacting endocytic adaptor 1)
- RPL15 (ribosomal protein L15)

Decreased expression (100):
- VIM (vimentin)
- GAPDH (glyceraldehyde-3-phosphate dehydrogenase)
- S100A9 (S100 calcium binding protein A9)
- NCOA3 (nuclear receptor coactivator 3)
- CD55 (CD55 molecule (Cromer blood group))
- CYP1B1 (cytochrome P450 family 1 subfamily B member 1)
- PARP14 (poly(ADP-ribose) polymerase family member 14)
- LMO7 (LIM domain 7)
- KMT2C (lysine methyltransferase 2C)
- KCNK1 (potassium two pore domain channel subfamily K member 1)
- ZFAND3 (zinc finger AN1-type containing 3)
- PHLDB2 (pleckstrin homology like domain family B member 2)
- EXT1 (exostosin glycosyltransferase 1)
- S100A10 (S100 calcium binding protein A10)
- IFIH1 (interferon induced with helicase C domain 1)
- ATOSA (atos homolog A)
- MAPK6 (mitogen-activated protein kinase 6)
- AKAP12 (A-kinase anchoring protein 12)
- KDM5B (lysine demethylase 5B)
- ABCA1 (ATP binding cassette subfamily A member 1)
- RPL32 (ribosomal protein L32)
- THSD4 (thrombospondin type 1 domain containing 4)
- MAP4K4 (mitogen-activated protein kinase kinase kinase kinase 4)
- SFTPA2 (surfactant protein A2)
- YBX3 (Y-box binding protein 3)
- CAPN2 (calpain 2)
- ASH1L (ASH1 like histone lysine methyltransferase)
- ABHD17C (abhydrolase domain containing 17C, depalmitoylase)
- AHNAK (AHNAK nucleoprotein)
- RPL35A (ribosomal protein L35a)
- SLC12A6 (solute carrier family 12 member 6)
- INPP4B (inositol polyphosphate-4-phosphatase type II B)
- TOP1 (DNA topoisomerase I)
- N4BP2L2 (NEDD4 binding protein 2 like 2)
- CEACAM5 (CEA cell adhesion molecule 5)
- MATR3 (matrin 3)
- DDX60 (DExD/H-box helicase 60)
- RPS19 (ribosomal protein S19)
- NT5C2 (5'-nucleotidase, cytosolic II)
- SAR1A (secretion associated Ras related GTPase 1A)
- BMPR2 (bone morphogenetic protein receptor type 2)
- IFIT3 (interferon induced protein with tetratricopeptide repeats 3)
- CLIP1 (CAP-Gly domain containing linker protein 1)
- SERPINB1 (serpin family B member 1)
- ADAM9 (ADAM metallopeptidase domain 9)
- CLINT1 (clathrin interactor 1)
- EPSTI1 (epithelial stromal interaction 1)
- DIDO1 (death inducer-obliterator 1)
- CCNI (cyclin I)
- ITPRID2 (ITPR interacting domain containing 2)
- OASL (2'-5'-oligoadenylate synthetase like)
- THBS1 (thrombospondin 1)
- HUWE1 (HECT, UBA and WWE domain containing E3 ubiquitin protein ligase 1)
- KDM1A (lysine demethylase 1A)
- RAD23B (RAD23 nucleotide excision repair protein B)
- TIMP1 (TIMP metallopeptidase inhibitor 1)
- USP9X (ubiquitin specific peptidase 9 X-linked)
- GULP1 (GULP PTB domain containing engulfment adaptor 1)
- LIMA1 (LIM domain and actin binding 1)
- MORF4L1 (mortality factor 4 like 1)
- NKD1 (NKD inhibitor of Wnt signaling pathway 1)
- MEF2A (myocyte enhancer factor 2A)
- WSB1 (WD repeat and SOCS box containing 1)
- DDX5 (DEAD-box helicase 5)
- SH3KBP1 (SH3 domain containing kinase binding protein 1)
- ZC3HAV1 (zinc finger CCCH-type containing, antiviral 1)
- PRKCSH (PRKCSH beta subunit of glucosidase II)
- RBM47 (RNA binding motif protein 47)
- UBE2E1 (ubiquitin conjugating enzyme E2 E1)
- PTBP3 (polypyrimidine tract binding protein 3)
- SRRM2 (serine/arginine repetitive matrix 2)
- TM4SF1 (transmembrane 4 L six family member 1)
- CDC27 (cell division cycle 27)
- MAP1LC3B (microtubule associated protein 1 light chain 3 beta)
- FTL (ferritin light chain)
- ZMYND8 (zinc finger MYND-type containing 8)
- LPP (LIM domain containing preferred translocation partner in lipoma)
- UBAP1 (ubiquitin associated protein 1)
- RIOK3 (RIO kinase 3)
- TSHZ2 (teashirt zinc finger homeobox 2)
- MSI2 (musashi RNA binding protein 2)
- RSAD2 (radical S-adenosyl methionine domain containing 2)
- XPR1 (xenotropic and polytropic retrovirus receptor 1)
- PCCA (propionyl-CoA carboxylase subunit alpha)
- TMSB10 (thymosin beta 10)
- MAML2 (mastermind like transcriptional coactivator 2)
- SQSTM1 (sequestosome 1)
- ATP11B (ATPase phospholipid transporting 11B (putative))
- TBL1X (transducin beta like 1 X-linked)
- SLC71A1 (solute carrier family 71 member 1)
- FN1 (fibronectin 1)
- PELI1 (pellino E3 ubiquitin protein ligase 1)
- TPM4 (tropomyosin 4)
- FNDC3A (fibronectin type III domain containing 3A)
- TRIM33 (tripartite motif containing 33)
- MAML3 (mastermind like transcriptional coactivator 3)
- SP100 (SP100 nuclear body protein)
- UGCG (UDP-glucose ceramide glucosyltransferase)
- CPEB4 (cytoplasmic polyadenylation element binding protein 4)
- LAMB1 (laminin subunit beta 1)
